# 14d CPP

Organism: Rattus norvegicus
Source: Enrichr library TG GATES 2020
Set type: genes differentially expressed in rat or human cells and tissues after a compound
Resource: https://toxico.nibiohn.go.jp/english/

Genes (255):
Mx1 Dock6 Ap1s2 Prkacb Xiap Laptm5 Slc28a2 Cd74 Acsl5 Timp3 Apbb1ip Npas2 Akr7a3 Aimp1 Cd68 Dnaja3 Cyp2j4 LOC100912151 Gar1 Mcrip2 Hsd17b6 Stat1 Fyb1 C1S1 Mfap3
Ms4a6a Cped1 H6pd Pklr Ephx1 Wipf1 C1qc Mest Srrm2 Clec4a3 Slc17a4 Ipo11 Dock10 Slc13a4 Slfn3 Serpina6 Slc8a1 Msn Psmb9 Lynx1 Pdp2 Slc43a2 Lgsn C1qa Itgal
Cldn10 Il1b Ctse Tead1 E2f2 Abcc3 Gstt3 Mbnl2 Gbp2 Ugt2b1 Per2 Isg20 Hck Ednra Btg2 Ugt2b34l1 Bdh2 Mtmr7 Epb41l5 Hnrnpa2b1 Panx1 C5h1orf50 Lrp11 Nfyb IRGM1
Ephb6 Rnasel Actr2-ps1 Ube3al1 Aldh1a7 Cyp1a1 Cyb561 Avpr1a Rsad2 Tmem263 Fgl2 Fcna Hspa4l Plbd1 Adgre1 Eci1 LOC501038 Paqr8 Tusc3 Tlr8 Elovl5 Scd St6galnac4 LOC100910558 Fstl1
Vnn1 Irf9 Cyfip2 Tspan13 Iqgap1 Exosc8 Tnfrsf9 St8sia1 Prcp Dtx3l Paqr9 C1qb Agl Cd5l Gabarapl1 Mpzl2 Prkaca Acat2 Glyatl2 Lgals3bp Gpam Cmpk2 Ifih1 Dixdc1 Ripk2
IFI211 Nr1i3 Igsf10 Fcgr3a Hnrnpa3 Gzma Ptprf Cnpl Ccl5 Steap3 Tspyl4 Cyp26a1 Slpi Vps37b Coro1a Senp7 Rac2 Adora2b Parp9 Tifa RT1-S3 Cxxc1 Apol7a BCL2A1A Cd300a
Dhx58 Prkcb Gsta3 Apoa4 Ro60 Inhba Cd14 Cd53 Fads3 Rtp4 Pla2g4a Srsf6 Csrp1 GM14744 Irf7 G3bp1 Decr1 Stk17b Phgdh Mnd1 Hycc2 Gstm2 Usp18 Igf2bp3 Ptprc
Lilra5 Cxcl10 Plscr1 Tstd3 Wsb1 Dmgdh Cd38 Ermp1 Pla2g12a Tsc22d1 Igsf6 Psmb8 Prune2 LOC100912167 Ano7 S100a9 Igfals Sybu Tmem184c Rrs1 Ech1 Idi1 Eeig2 Csf1r Gls
Slc22a8 Pdgfrb Isg15 Prps2 Clec4f Cdk14 Dact2 Aldh1a1 Mrps18b Ccl6 Gstt1 Ly6e Siglecf Cybb Inmt Tom1l2 Fabp5 Tstd1 Rbm15 Abcb1a Mx2 Cyp4a8 Thoc2 Anxa3 Fbxo33
Igtp Axl Ttpal Dab1 Mpeg1 Cmtm6 Pld4 Ptgs1 Mylip Lcp1 Adss1 RT1-CE5 Dram1 Aldh1l2 Lrp5 Gpnmb Pdxkl1 Slco1a4 Slc34a2 Igfbp3 Zfp68 Trim36 Aif1 Tyrobp Plin2
Uba7 Rprm Ppcs Ly86 Anpep
